Set: BRD-K13646352_-666_MCF7_24.0_h_10.0_um
Species: Homo sapiens
Database: Harmonizome dataset LINCS L1000 CMAP Signatures of Differentially Expressed Genes for Small Molecules
Set type: small molecule perturbation
Association: gene-small molecule associations by differential expression of gene following small molecule perturbation
Measurement: gene expression by L1000 assay

Increased expression (77):
1060P11.3, A2M, ABCC3, ANGPTL4, ANXA4, AREG, ASNS, ASPN, ASS1, CCN2, CD163, CD59, CDH6, CDKN1A, CEMIP2, CHGB, COL10A1, COMP, CP, CPA3, CPB1, CPE, CRIP1, DARS1, DDIT4,
DUSP1, DUSP4, ECM1, EPAS1, FN1, FRZB, FST, GAS6, GLRX, GREM1, GSN, H2AC6, H2BC12L, H2BC21, H2BC4, H2BC5, IER3, IFI27, IGFBP3, INHBA, IRF6, ITGB5, KIF5C, KLF6, LGALS3BP,
LPGAT1, MAP7, MFAP5, MTSS1, NNMT, NPIPB3, NPTX2, OPTN, OSBPL10, PRUNE2, RAP1GAP, RET, RGCC, S100P, SELENOP, SLC75A1, SNAI2, SPRED2, ST6GALNAC2, TF, TFAP2A, THBS2, THY1, TIPARP, TPP1,
TSC22D3, VCAN

Decreased expression (54):
- ASPM (assembly factor for spindle microtubules)
- ATAD2 (ATPase family AAA domain containing 2)
- BIRC5 (baculoviral IAP repeat containing 5)
- BUB1 (BUB1 mitotic checkpoint serine/threonine kinase)
- CCNA2 (cyclin A2)
- CCND1 (cyclin D1)
- CDC6 (cell division cycle 6)
- CDK1 (cyclin dependent kinase 1)
- CEBPA (CCAAT enhancer binding protein alpha)
- CENPA (centromere protein A)
- CENPF (centromere protein F)
- CENPN (centromere protein N)
- CEP55 (centrosomal protein 55)
- CLDN3 (claudin 3)
- DBF4 (DBF4-CDC7 kinase regulatory subunit)
- DHRS2 (dehydrogenase/reductase 2)
- DLGAP5 (DLG associated protein 5)
- DPYD (dihydropyrimidine dehydrogenase)
- EFHD2 (EF-hand domain family member D2)
- ENC1 (ectodermal-neural cortex 1)
- FBP1 (fructose-bisphosphatase 1)
- FEN1 (flap structure-specific endonuclease 1)
- GHR (growth hormone receptor)
- GINS2 (GINS complex subunit 2)
- GSTP1 (glutathione S-transferase pi 1)
- GTSE1 (G2 and S-phase expressed 1)
- HEBP1 (heme binding protein 1)
- HES1 (hes family bHLH transcription factor 1)
- HOXC6 (homeobox C6)
- HSPH1 (heat shock protein family H (Hsp110) member 1)
- IMPA2 (inositol monophosphatase 2)
- KIF14 (kinesin family member 14)
- KIF20A (kinesin family member 20A)
- KIF2C (kinesin family member 2C)
- MCM7 (minichromosome maintenance complex component 7)
- MKI67 (marker of proliferation Ki-67)
- MYBL2 (MYB proto-oncogene like 2)
- NAV3 (neuron navigator 3)
- NCAPG (non-SMC condensin I complex subunit G)
- NEK2 (NIMA related kinase 2)
- NR2F2 (nuclear receptor subfamily 2 group F member 2)
- PBK (PDZ binding kinase)
- PCLAF (PCNA clamp associated factor)
- PLK1 (polo like kinase 1)
- RFC2 (replication factor C subunit 2)
- RGS4 (regulator of G protein signaling 4)
- SOAT1 (sterol O-acyltransferase 1)
- SOX4 (SRY-box transcription factor 4)
- STMN1 (stathmin 1)
- TACSTD2 (tumor associated calcium signal transducer 2)
- TOP2A (DNA topoisomerase II alpha)
- TYMS (thymidylate synthetase)
- UBE2C (ubiquitin conjugating enzyme E2 C)
- WNT5A (Wnt family member 5A)
